Organism: Mus musculus
Source: Enrichr library Drug Perturbations from GEO
Set type: genes differentially expressed after treatment with a drug or compound
Resource: http://www.ncbi.nlm.nih.gov/geo/

Up-regulated or higher (360):
1110059G10Rik, 2010003K11Rik, 2610034B04Rik, 4930449I24Rik, 4930555K19Rik, A4galt, A630010A05Rik, Abcc3, Abcd2, Abcg8, Abi3bp, Actr6, Adamts1, Adcy4, Agtr2, AI593442, Aldh1a7, Aldh1l1, Ampd3, Angpt1, Angptl2, Anln, Anpep, Apod, Aqp1,
Arhgap11a, Arhgap18, As3mt, Bnc1, Aspm, Atp10a, Rad54l, AW551984, B3gnt9, B4galt5, BC002059, BC026585, Birc5, Brcc3dc, Brinp3, Bst2, Bub1, Bub1b, C1s2, Calml3, Camkk2, Ccn5, Ccna2, Ccnb1, Ccnb2,
Cd34, Cd52, Cd55, Cda, Cdc20, Cdc25c, Cdk1, Cdkn2c, Cenpi, Cenpp, Cep128, Cep192, Cep55, Cip2a, Ckap2l, Clec2d, Clec4b1, Cln3, Clspn, Cmpk2, Crip1, Crispld1, Cstad, Ctag2, Cxcl1,
Cxcl3, Cxcl5, Cxcr6, Cylc1, Ahrr, Cyp2a12, Cyp2b23, Cyp2c68, Cyp51, D17H6S56E-5, Dcn, Dcpp1, Ddx60, Defa6, Depdc1a, Diaph3, Dixdc1, Dlgap5, Dpt, Dsn1, E2f8, Ear1, Ect2, Efcab11, Eif1ad15,
Enpp3, Epas1, Epha1, Ephx2, Erap1, Esco2, Espl1, Fah, Fam161a, Fanci, Fbxw22, Fcer1g, Fem1a, Fetub, Flrt3, Foxl1, Fut1, Fut4, G6pdx, Gas1, Gas2, Gas2l3, Gbp2, Gbp3, Gdpgp1,
Gen1, Gins1, Gm10248, Gm3579, Gpr61, Gprasp2, H1f1, H1f6, H2-Q5, H2-T10, H2-T22, H2ac4, H2bc14, H2bc3, H2bc7, H4c18, H4c3, H4c4, H4c6, Haus5, Haus6, Hmmr, Hoxc12, Hpgd, Hus1b,
Ibsp, Idi1, Ifit1, Ifit3b, Ifna14, Igfbp4, Iigp1b, Il18, Il1r1, Inhbc, Insig1, Iqgap3, Irf7, Isyna1, Itgb3bp, Itgb7, Kcnj2, Kcnn4, Kif15, Kif18a, Kif20b, Kif22, Kif23, Kif2c, Kir3dl1,
Kir3dl2, Kng1, Kng2, Knstrn, Krr1, Lce3a, Lss, Lum, Lxn, Ly6a, Ly6c1, Ly6e, Mab21l1, Maf, Mastl, Mat1a, Matn2, Mbnl3, Mboat1, Mcm5, Mcm6, Mcm8, Melk, Hgf, Mir100,
Mir153, Mir17hg, Mir539, Mirlet7f-1, Mis18bp1, Mms22l, Myef2, Naprt, Ncapd2, Ncapg, Ndc80, Ndufaf5, Nek2, Nemp2, Net1, Nsg1, Nuf2, Nusap1, Oas1a, Oas2, Oasl2, Olfml2b, Olfml3, Or11l3, Or14j2,
Or1ak2, Or1e23, Or2a20, Or2av9, Or2b4, Or2f2, Or4b1c, Or4c125, Or4f52, Or5b21, Or6ae1, Or6n2, Or6z1, Or8b39, Or9g4b, Oxgr1, Parp14, Pbk, Pbp2, Pcbd1, Pclaf, Penk, Phf11a, Phf11d, Pi15,
Pimreg, Pla2r1, Plac8, Plk1, Plk4, Poc1b, Pola1, Pold1, Pold3, Pole2, Ppbp, Ppnr, Pramel27, Prim1, Prl2c3, Prl2c5, Psmb8, Pxylp1, Racgap1, Rad51c, Rarres1, Rassf9, Rbbp8, Rexo5, Rfc4,
Rgl1, Rhbdl1, Rny1, Rpp40, Rrm1, Rtp4, S100a4, S1pr3, Selenbp2, Selenoh, Selenop, Selenow, Selp, Serpinb1a, Serpinb9, Serping1, Sfrp4, Sgk1, Sgo2a, Shcbp1, Siglech, Ska3, Slc14a1, Slc25a27, Slc27a3,
Slco2a1, Slfn10, Slfn8, Sncg, Snora41, Snora44, Snord47, Snord58b, Snord73b, Snrpb, Acat2, Xdh, Spaca1, Spag5, Spc24, Spmip4, Spon2, Sprr1a, Sprr2k, Srpx, Ssxb8, Tacc3, Tbc1d2b, Tbr1, Terf1,
Tfap2b, Tgfbr3, Tlcd2, Tmco2, Tmem106a, Tmem184a, Tmem26, Tnfaip8, Tnn, Tpx2, Trip13, Trmt11, Tspan11, Ttc7, Tyw2, Ube2l6, Uhrf1, Unc93b1, Vcam1, Vcpkmt, Vegfd, Vmn1r213, Blm, Vwa5a, Wdr90,
Wfdc2, Xaf1, Zbp1, Zfp353-ps, Zfp617, Zfp663, Zfp709, Zfp763, Zfp781a, Zfp825

Down-regulated or lower (240):
Ccn4, Or8s8, 4930447A16Rik, Pck2, Hdx, Tnfsf18, Itga8, Slc7a1, Slc7a3, Ankrd37, Rasgrp3, Sash3, Galnt17, Or10d1b, Cth, Cpeb1, Speer4b, Slc3a2, Thyn1, Mthfd2, Dbpht2, Fibin, Ccr2, Sprr2e, Mgll, Rcan1,
H2ac6, Npr3, Lonp1, Slc6a21, Mir140, Sesn2, Ppp1r26, Them4, Kif5c, Aldh1l2, Mcpt8, Ddit3, Tnfsf15, Nell2, Slc16a3, Nuak1, Or1m1, Ghitm, Ralyl, Pycr1, Slc40a1, Lrsam1, Neurod6, Smco1, Timp3,
Igkv5-43, Prl3d3, Stc2, Ppp1r18, Kdm3a, Spmip2, Or5bh3, Lefty2, Lce1f, Plk2, Aldh1a2, Herpud1, Hmox1, Aars1, Inhba, Acot2, Fzd3, Krtap5-2, Wdr20rt, Krt19, Ak4, C1qtnf3, Slco4a1, Npy1r, Sprr2h,
Rab39b, Mlh3, Slc6a9, Zscan22, Ciart, Pcdhb11, Fam20a, Ndufv3, Parm1, Slc2a1, Gm8221, Vmn2r107, Dppa3, Nars1, Hoxd8, Atf5, Smr2, 4930563E22Rik, Or51f2, Cyp2a22, Ache, Art4, Lgalsl2, Tlcd4, Cpn1,
Narf, Nabp1, Rhbdd1, Tfrc, A530040E14Rik, Hdhd3, Lurap1, Nupr1, Mrgpra3, Pkp2, Aga, H2ap, Ier3, Lmln, Shh, Gdpd1, Slc35e3, Hyal5, Ydjc, Fam186a, Pfpl, Gm14812, Card6, Stfa1, Pappa,
H1f2, Ero1a, Gvin-ps6, Fam110b, Mtm1, Or2t43, Hspa9, Krt6a, Mir145a, Asns, Spp1, Cyp4a12b, Gars1, Gabrr3, Skil, Fimp1, Or5b107, Chac2, Zfp51, Klhdc7a, Fbxl16, Sult2a8, Hbegf, Uchl1, Cdc42ep3,
Serpine1, Slc7a5, Or4x13, Gm839, Vegfa, Htr1b, S100a14, Lrrn1, Oxnad1, Or6c69b, Tnfsf9, Mycn, Cdh10, Cyb5r1, Edn1, Alg10, Pdk1, Gdf1, Elovl4, Zfp169, Ccn2, Npy, 4921509C19Rik, Tspan7, Olr1,
Ccr9, Ca6, Pfkl, Arhgef2, Vmn2r71, Mdm2, Myc, Gpt2, Rgs4, Sars1, Ccl20, Or9g20, Cars1, Gadd45a, Stk32b, Klhl30, Bnip3, Tspan12, H2bc22, Or2d2b, Slc7a11, Chac1, Nexn, Cma2, Il11,
Necab2, Pcdhb17, Neurod4, Phgdh, Fxyd6, Or14j10, Pdrg1, 4930581F22Rik, Mt2, Smco4, Tars1, Or51f5, P4ha1, Gzmd, Mcam, Kprp, P2ry10b, Edil3, Mgarp, Kcna5, Chchd10, Rnd1, Serpina1c, Gm5478, Iars1,
Kcnj4, Btla, Ica1, Polr1has, Vldlr, Cd70, Galnt18, Trib3, Cidea, Rgs16, Klk14, Gpc4, Moxd2, Pop1

Gene set: vitamin C DB00126 mouse GSE32994 sample 3507
Study: GSE32994
